# LJP008 PC3 24H-sirolimus-10

Organism: Homo sapiens
Source: Enrichr library LINCS L1000 Chem Pert
Set type: genes differentially expressed after treatment with a drug or compound
Resource: https://clue.io/

Up-regulated or higher (143):
ABCC3, ABCG2, ABHD4, ADAMTS1, ADGRG6, ADRA2A, AGR2, AHR, AKR1B1, AMIGO2, AMOTL2, ASMTL, ATP6V0E1, ATP9A, BASP1, BEX1, BEX3, BTG1, CCDC92, CCN1, CCN2, CCND1, CCNG2, CCPG1, CD24,
CD55, CD59, CDKN1B, CDKN1C, CEACAM5, CEACAM6, CHGB, CITED2, CRIM1, CTSA, CXCL13, DAB2, DKK1, DNAJC12, DST, DUSP1, DYNLT3, EFNB2, EMP1, ENPP2, ERBB2, FABP4, FBN2, FCGRT, FEZ2,
FHL1, FUCA1, GAA, GALC, GAS1, GATA3, GATA6, GNG11, GRN, GRWD1, GSN, H2AC6, HBP1, HEY1, HPGD, HSPG2, HTATIP2, ID1, IDS, IFI6, IGFBP3, IGFBP7, IRS1, IRS2, ITGB5,
ITIH5, JAG1, KRT19, LAMA3, LGR4, LRP10, LXN, MAFF, MAN2B1, MARCKS, MEF2C, MET, MISP, MPDZ, NEDD9, NET1, NR3C1, OLFM4, PAN2, PBXIP1, PDK4, PENK, PLCB4, POLD4, PPARG,
PRSS23, PSAP, PTCH1, PXDC1, PXDN, QSOX1, RABAC1, RANBP9, RAPGEF2, RTN2, S100P, SDC4, SERPINE1, SGK1, SIK1, SLC1A1, SLC35A3, SLC39A4, SNHG32, SPEN, SQSTM1, SRGN, SRPX, STOM, TBX3,
TCF7L2, TFF1, THBS1, TIMM17B, TIMP3, TLE4, TNFRSF21, TOX, TPP1, TSPAN12, TSPAN13, TSPAN8, TXNIP, VEGFC, WDTC1, WLS, YPEL5, ZFPM2

Down-regulated or lower (86):
ACSL1, AK4, ALB, ALDH3B2, AQP9, ARHGDIA, AUTS2, BNIP3, CALML5, CCDC86, CDC6, CENPU, CHI3L1, CLDN10, COPS7A, CTSB, DBF4, DBI, DIPK1A, EGLN3, EIF4G1, EIF5A, ELOVL2, ENAH, ENO1,
EREG, FGG, GAL, GALNT3, GGCT, GINS1, GINS2, GLUL, GTF3A, HAT1, HIF1A, HILPDA, HMGB1, HOPX, HOXC10, HP, IDH2, IGFBP5, IL17RB, IPO13, JUN, KRT23, LTF, MELK, MICU2,
MRPL57, MYBL2, NAA15, NHERF1, NOL3, PAICS, PLAAT4, PLOD2, POLE2, POSTN, PPAT, PSRC1, RAB20, RAB5C, RFC3, RIOX2, SERPINA1, SLC43A3, SMAD1, SNRPB, SNX7, SOD2, SPON1, SRP72, STEAP3,
SUV39H1, SYNCRIP, TAGLN2, TBL1X, TF, TFRC, TMT1A, TOP2A, VGLL4, ZBTB35, ZMYM2
